Set: CPC013 NEU 24H-vorinostat-10.0
Species: Homo sapiens
Database: Enrichr library LINCS L1000 Chem Pert
Set type: genes differentially expressed after treatment with a drug or compound
Resource: https://clue.io/

Up-regulated or higher (89):
ADAM17, ADM, AKAP9, ALDH7A1, ALMS1, ANK2, APOOL, ARL4C, ARNT, ATN1, BAHCC1, BAP1, BFSP2, BHMT2, BZW1, C1QB, C9ORF38, CA5BP1, CAPN10, CDK10, CDKN2A, CDO1, CGREF1, CHIT1, CHMP6,
CLOCK, CRK, CTBP2, CTSS, DENR, DHRS11, ECEL1, EDA, EPHA3, ETF1, FBXO24, FBXO5, FKBP1A, FKBP6, FOSL1, FOXO3, FST, GDF10, GINS3, GJB5, GNAT1, HAVCR1, HCN2, HMCES, HNRNPH2,
HS2ST1, HSPH1, HTR5A, IGHM, IL6ST, INSIG1, ITCH, ITGA2B, ITGA8, JAK3, KLHL35, LTBP4, MAP2K2, MAP3K4, MEIS3P1, MINDY1, MTF2, MTMR7, NALF2, NBR1, NCR3, NOL3, NR0B1, NR0B2, OLFML2B,
OR7A5, PCK2, PIK3R3, PIN1, PLEKHH3, PRAMEF11, REEP4, SACM1L, SERPINA6, SIRT3, UGGT1, WSB2, ZNF148, ZNF586

Down-regulated or lower (124):
- ILK (integrin linked kinase)
- CCDC170 (coiled-coil domain containing 170)
- EPAS1 (endothelial PAS domain protein 1)
- GAPVD1 (GTPase activating protein and VPS9 domains 1)
- FASTKD1 (FASTK mitochondrial RNA regulator 1)
- TSSK2 (testis specific serine kinase 2)
- ADAM28 (ADAM metallopeptidase domain 28)
- ATG4A (autophagy related 4A cysteine peptidase)
- IKBKB (inhibitor of nuclear factor kappa B kinase subunit beta)
- CWH43 (cell wall biogenesis 43 C-terminal homolog)
- ASCL1 (achaete-scute family bHLH transcription factor 1)
- TAPT1 (transmembrane anterior posterior transformation 1)
- CBLB (Cbl proto-oncogene B)
- ADGRL4 (adhesion G protein-coupled receptor L4)
- CR2 (complement C3d receptor 2)
- MTFR1 (mitochondrial fission regulator 1)
- ADCK2 (aarF domain containing kinase 2)
- ASGR2 (asialoglycoprotein receptor 2)
- ZNHIT6 (zinc finger HIT-type containing 6)
- CCNC (cyclin C)
- EEA1 (early endosome antigen 1)
- CSGALNACT2 (chondroitin sulfate N-acetylgalactosaminyltransferase 2)
- APOC4 (apolipoprotein C4)
- TWF2 (twinfilin actin binding protein 2)
- MFNG (MFNG O-fucosylpeptide 3-beta-N-acetylglucosaminyltransferase)
- ANK1 (ankyrin 1)
- RERGL (RERG like)
- L1CAM (L1 cell adhesion molecule)
- FBLN1 (fibulin 1)
- IL16 (interleukin 16)
- BTG3 (BTG anti-proliferation factor 3)
- CALU (calumenin)
- GGCX (gamma-glutamyl carboxylase)
- GFPT1 (glutamine--fructose-6-phosphate transaminase 1)
- NUP62 (nucleoporin 62)
- CD27 (CD27 molecule)
- EIF5A (eukaryotic translation initiation factor 5A)
- CLN3 (CLN3 lysosomal/endosomal transmembrane protein, battenin)
- ADARB1 (adenosine deaminase RNA specific B1)
- PAH (phenylalanine hydroxylase)
- SEC22B (SEC22 homolog B, vesicle trafficking protein)
- FRMPD4 (FERM and PDZ domain containing 4)
- CRHR1 (corticotropin releasing hormone receptor 1)
- KIAA0319L (KIAA0319 like)
- AGXT (alanine--glyoxylate aminotransferase)
- CCL13 (C-C motif chemokine ligand 13)
- ZNHIT2 (zinc finger HIT-type containing 2)
- DDX17 (DEAD-box helicase 17)
- CTNNAL1 (catenin alpha like 1)
- IDUA (alpha-L-iduronidase)
- ZNF79 (zinc finger protein 79)
- POU3F2 (POU class 3 homeobox 2)
- NAV2 (neuron navigator 2)
- CASP1 (caspase 1)
- NOX4 (NADPH oxidase 4)
- ECPAS (Ecm29 proteasome adaptor and scaffold)
- CUL9 (cullin 9)
- GAP43 (growth associated protein 43)
- COCH (cochlin)
- BRCA2 (BRCA2 DNA repair associated)
- SRC (SRC proto-oncogene, non-receptor tyrosine kinase)
- ABI2 (abl interactor 2)
- PPP4C (protein phosphatase 4 catalytic subunit)
- CRYZ (crystallin zeta)
- GYG2 (glycogenin 2)
- HBB (hemoglobin subunit beta)
- STAMBP (STAM binding protein)
- ATG12 (autophagy related 12)
- ADSL (adenylosuccinate lyase)
- CBFA2T2 (CBFA2/RUNX1 partner transcriptional co-repressor 2)
- YME1L1 (YME1 like 1 ATPase)
- EIF1AX (eukaryotic translation initiation factor 1A X-linked)
- HNRNPL (heterogeneous nuclear ribonucleoprotein L)
- ARPP19 (cAMP regulated phosphoprotein 19)
- CASC3 (CASC3 exon junction complex subunit)
- CALY (calcyon neuron specific vesicular protein)
- ARHGAP33 (Rho GTPase activating protein 33)
- AICDA (activation induced cytidine deaminase)
- TANC2 (tetratricopeptide repeat, ankyrin repeat and coiled-coil containing 2)
- CALM1 (calmodulin 1)
- CNOT6 (CCR4-NOT transcription complex subunit 6)
- TALDO1 (transaldolase 1)
- CREB1 (cAMP responsive element binding protein 1)
- CHML (CHM like Rab escort protein)
- DNAJB2 (DnaJ heat shock protein family (Hsp40) member B2)
- NET1 (neuroepithelial cell transforming 1)
- ADA (adenosine deaminase)
- ECE2 (endothelin converting enzyme 2)
- RPL39L (ribosomal protein L39 like)
- ADAR (adenosine deaminase RNA specific)
- EFCAB11 (EF-hand calcium binding domain 11)
- CRK (CRK proto-oncogene, adaptor protein)
- ID4 (inhibitor of DNA binding 4)
- KRT16 (keratin 16)
- BCAM (basal cell adhesion molecule (Lutheran blood group))
- CD81 (CD81 molecule)
- DPT (dermatopontin)
- GAPDH (glyceraldehyde-3-phosphate dehydrogenase)
- ZNF783 (zinc finger protein 783)
- QKI (QKI, KH domain containing RNA binding)
- CSPG5 (chondroitin sulfate proteoglycan 5)
- ABCE1 (ATP binding cassette subfamily E member 1)
- CLEC4M (C-type lectin domain family 4 member M)
- SAYSD1 (SAYSVFN motif domain containing 1)
- IKBKE (inhibitor of nuclear factor kappa B kinase subunit epsilon)
- P3H2 (prolyl 3-hydroxylase 2)
- CACYBP (calcyclin binding protein)
- ZNHIT3 (zinc finger HIT-type containing 3)
- FDPS (farnesyl diphosphate synthase)
- NRG1 (neuregulin 1)
- CAND1 (cullin associated and neddylation dissociated 1)
- AMOT (angiomotin)
- ATP6V1C1 (ATPase H+ transporting V1 subunit C1)
- ELAC2 (elaC ribonuclease Z 2)
- ITGBL1 (integrin subunit beta like 1)
- BEX4 (brain expressed X-linked 4)
- CLEC7A (C-type lectin domain containing 7A)
- ASB9 (ankyrin repeat and SOCS box containing 9)
- ARHGAP19 (Rho GTPase activating protein 19)
- IMPDH1 (inosine monophosphate dehydrogenase 1)
- APOBEC3G (apolipoprotein B mRNA editing enzyme catalytic subunit 3G)
- CD7 (CD7 molecule)
- KLF3-AS1 (KLF3 antisense RNA 1)
- ATP2A3 (ATPase sarcoplasmic/endoplasmic reticulum Ca2+ transporting 3)
